# CRCGN015_HEPG2_48H:B19

Organism: Homo sapiens
Source: Harmonizome dataset Carcinogenome Chemical Perturbation Carcinogenicity Signatures
Set type: small molecule perturbation
Association: gene-small molecule perturbation associations by differential expression of gene following small molecule perturbation
Measurement: gene expression by L1000 assay

dibenz(a,h)anthracene 98.59 um perturbation at 48 h in HEPG2 (Carcinogenome)

Increased expression (505):
CDPF1, INPP1, ABHD4, CEMIP2, FHL2, GNAI1, NUDT9, TP53I3, MAPK13, SERPINE1, TUBB6, PHLDA3, DRAP1, VAT1, TRIB1, POLD4, BLCAP, STAP2, AMPD2, CYTH1, MAPKBP1, H2BC21, HECTD3, IL4R, IER3,
FOSL1, ADGRE5, TXNRD1, DUSP6, FSTL3, RAP1GAP, GSDME, AEN, NIT1, SPSB1, LAMB3, SQOR, BECN1, TIMP2, P4HA2, PPME1, TOMM34, MICAL1, ACOT9, RALB, DDB2, ZFP36, PPARG, SMAD3, SQSTM1,
MOSPD1, LRP10, GBE1, PSMD2, ITGA5, TERF2IP, FASN, CAPZA1, ATF3, MICALL1, SLC75A1, TIGAR, CDS2, DNAJB4, MYH9, PDCD6IP, TIPARP, MVP, ZNF274, CSRNP2, LOC122526780, CCDC86, SPATA20, CLK3, TNFRSF1A,
NCF2, ITPKC, KIF3C, FDXR, FHIP2B, KDM6B, TBX3, MBD1, ANXA8L1, DUSP11, REXO2, MAP1LC3B, GBP2, TUBG2, MAP7D1, BCL10, ZNF79, UBE2Q1, SCPEP1, SRC, EIF4G3, SH3BGRL3, HSPB8, PMAIP1, RHOC,
PPP4R1, STAT6, IP6K2, FCHO1, ATOSB, NTAN1, EPS8L2, LIF, RAB11A, FAH, GABARAPL1, APBA3, PLK3, APBB1, ULK1, FBXL12, LOC102724023, YPEL5, MAPK7, IL17RA, COQ10B, FAM50A, BTN2A1, RAB11FIP5, TNK1,
LAMC2, ZFHX3, MAP3K11, KEAP1, TNFRSF21, PINK1, HARS1, ABCB6, RRAGC, STXBP3, TRIP4, CDIP1, KDM3A, TNFRSF10B, CD9, WASHC3, OAS3, ALAS1, ACADVL, OAS1, ITGAV, CCDC90B, SKIC2, SH3GLB1, TBK1,
FLII, BTG2, TCN2, GTF2B, ARAP2, EEF1A2, DNAJB1, CAVIN1, SOCS2, S100A11, ABCC1, HSD17B11, RIC8A, PCDHGA5, ARHGEF18, RHOF, ZNF226, EPHA2, HTATIP2, NPTN, APPL2, DYSF, DHRS7, ID2, MDM2,
CTSL, KIZ, EDEM1, STX12, ASAP2, PRKCD, NECAP2, EXOC1, RAB9A, GPC1, G0S2, BDKRB2, ZFAND5, PROCR, TRAPPC12, H2AC19, ATP6V0E1, ANKRA2, WDR26, LPGAT1, TRADD, CIB1, PFN2, PFKP, ZNF562,
FABP4, FOSL2, STXBP2, ITGAM, LGALS3BP, RNF103, GRB10, JUN, CAVIN2, RIOK3, FDX1, NLRP1, CALCOCO1, SRPX, RNF111, PIAS3, TMBIM1, SYNGR3, SLC2A6, SLC25A24, CDA, CIDEC, CAP1, KCNK1, TREM1,
DDX27, KLHL21, IER5, RIPPLY2-CYB5R4, INKA2, IFI27, ZBED5, PNPLA6, OSGIN1, LHFPL2, HOOK3, STBD1, PORCN, CLIP4, JPT1, ZNF133, CHFR, TMEM127, PHF20L1, MAFG, TEX11, MCCC1, AREG, TSKU, TNFAIP8L2-SCNM1,
CABYR, YBX3, MTX1, XPC, TUBA4A, TRIM38, DYRK3, HMOX2, AKAP13, NAA60, LIN37, PMP22, TWF2, TMUB2, TGFB3, PI4KB, SPANXB1, TFE3, HEBP1, ANXA4, ABCG1, PTPRE, WDR13, BLVRA, SEMA6A,
SLCO2A1, DMTN, COL17A1, MRC1, WDR47, FAM110B, H2AC7, KCTD9, ARHGEF17, BCAR3, TAX1BP1, ORMDL2, HPGD, HSD17B14, CDC42BPB, CSGALNACT2, SNAI2, DOCK1, SLC35C1, ZFYVE26, GULP1, FAM13B, TSG101, WSB2, ADAM17,
ASPH, WDR1, IL3RA, PLIN3, ARHGAP12, TJP1, AOX1, SYNRG, EIF6, TMEM140, UNC45A, HADHB, WBP1L, SLC25A28, DOK4, WWC3, HABP4, SLC67A1, POLGARF, ALDH3A1, IL32, ANKLE2, STX1A, JMJD1C, FLCN,
KIAA0319L, GCNT3, KATNIP, IDS, TRIM16, THSD1, ADGRF5, HLX, GDI1, RABAC1, RUSC2, PKM, ZMAT3, GBA1, RHBDF2, QSOX1, HDAC7, RHBDF1, EGFR, GPR153, PER1, SLC27A3, ARL14, CYP17A1, HMOX1,
WIPI1, FAM168B, SMIM5, CCL18, PIWIL2, C5AR1, ATG2A, CRADD, GABRB3, FLNC, WDR37, NPIPA6, TYK2, GSTM3, DKKL1, SF3B2, MEAK7, GPR87, JCAD, STX4, HOXA3, ZYX, IFI35, EOLA1, VEGFC,
CYB561D2, AKR1C3, LOC124908558, ARID5A, DRAM1, HCFC2, RIGI, ESYT1, ADAM9, ASCC3, GTF3C1, RAB3B, CDR2L, GPR137B, SUPT5H, SETBP1, KIFBP, NXF2B, VPS45, PARP12, TUT7, MAOA, NR3C1, GADD45A, TNFRSF10C,
TOR1B, LYVE1, TLR4, VPS4B, OSBPL2, HBEGF, MON1B, GIPC1, PLXNA1, PRDM4, UBE2A, ABL2, AMIGO2, S100A3, DDRGK1, CD2BP2, GAK, DYNLT1, PLXNB3, F2RL1, DCTD, TSPO, METTL22, PJA1, CDC42EP2,
SCHIP1, RPS27L, ATP6V1H, TACC2, GP1BA, UPK1A, THBD, ARAP3, TWIST1, CDCP1, CTNNA1, APOBEC3C, ELF4, FRMD4B, SFXN3, BABAM2, CDC42SE1, SHFL, BATF, EIF2B2, CSF3, NADSYN1, LMNA, DNMT3A, BTNL8,
DUSP12, MYOF, UBAP1, HIF1A, AHCYL1, CNPY4, CYP11B2, PHC2, ATP1B3, MPRIP, LOC124904942, CYFIP1, OPTN, TLE6, GSTT2B, TRIOBP, ACTR10, MAF, TRIM21, HOPX, RIPK1, ADGRG1, RAB5B, MISP, NANOS3,
SERPINB8, PPP2R5E, HSD3B2, MACF1, UPK1B, ADM, BBC3, RTN4, NT5E, GABARAPL2, TRAFD1, KISS1, THBS3, PTPRM, MINDY3, KRT18, MUC13, SSH3, CLTB, MX2, STAMBP, NBR1, CAVIN3, SRP14, ALOX5,
TM4SF20, SPANXA1, PLSCR3, TEX264, USB1

Decreased expression (895):
CCNA2, APOA2, APOH, MCM3, PECR, LBR, KIF4A, EZH2, BIRC5, STMN1, CDC45, PROM1, NCAPG2, TRMT5, C5, CCNB1, PLK1, CDC20, OIP5, HMGN2, MCM10, MCM6, RFC4, DLGAP5, FBF1,
KIF15, NUSAP1, CEBPA, SPC25, EXO1, TF, HMGB2, AUNIP, KIF20A, LMNB1, GINS2, CCNB2, MCM7, LSM6, TOP2A, MAD2L1, MCM5, DHFR, CDT1, ARHGAP11A, RBMX, HMMR, NEK2, VRK1, WDR76,
VAV3, FEN1, CXADR, SLC25A13, RFC3, AURKB, ASF1B, ELOVL6, CDC25C, NUP85, KIF11, MSH2, CHMP4B, LIAS, CDC6, UXT, SLC5A6, CDCA4, ASPM, FBL, PRC1, MYBL2, EHHADH, NUP155, KIF18B,
TMA16, DEPDC1, HAT1, FANCC, TMEM97, MCM4, HMGCS1, SLC17A2, CENPE, CHAF1B, DSCC1, HADH, TPX2, ADH6, HSPD1, SLC2A2, PM20D1, TRIP13, OARD1, MSH6, GPHN, FBXO5, PLK4, MYC, HMGA2,
TM9SF3, CDCA8, EXOSC8, KIF22, USP1, MKI67, POLR1F, SKA1, PBK, DUT, BUB1B, CPB2, BORA, HERPUD1, UBE2C, NUDT1, RFC2, DBF4, NAE1, PAH, ANP32B, MRPS27, AKR1D1, SNRPA, EXOSC9,
PYCR1, BRCA1, CENPA, NCAPH, PGM1, NASP, CCNF, ENOPH1, PHB2, TMEM267, TTK, H2AZ2, NPM3, SLC37A4, CDK1, POLA1, ISOC1, SMC3, ERCC6L, F9, NDC80, PRPF19, FOXM1, GGCT, NEIL3,
PKLR, KIFC1, RACGAP1, UBA2, S100B, MPC2, LSM2, PSRC1, GCAT, NUS1, NSMCE4A, HACD3, E2F1, SLC25A10, RMI1, ADI1, NHLRC2, TAF5, OSGEPL1, CENPU, KLHDC2, CTNND2, C3, CDCA3, UGT2B10,
WDHD1, CPNE2, ATAD2, CDC23, GDPD5, THEM6, HPR, SERPINA4, C8A, CENPS-CORT, MIS18A, ABCE1, POLR1G, DCK, HNMT, RPL36A, MTHFD2, FANCA, FRAT2, FTCD, PIMREG, CP, POLA2, TMPO, ALDH8A1,
RRP15, DTL, RPUSD2, SRP9, SRBD1, HJURP, PSMG1, SERPIND1, SPOUT1, HMGB1, TK1, MRPS2, RDH16, APOF, UCHL5, ZBTB14, S100A1, B4GALT6, SULT1E1, GYS2, SLC10A1, ABCG5, POLE2, RAD51, TOMM20,
THG1L, IL17RB, SLC27A5, COX16, APOM, ORM2, NT5DC2, ASGR1, ZWINT, NUDT15, CBFA2T3, KLHL26, TDP1, CCL16, UNG, MBL2, CEP57, BUB1, IPO5, SCRG1, PTPRZ1, BLM, FIRRM, PRMT7, MTTP,
MEST, NLRP4, RPIA, ANAPC15, ALG6, RAD51D, ADH5, GAS2, HMGCR, SPAG5, EIF4EBP1, FDFT1, SUV39H2, RRM1, CLN6, SLC27A2, TUBGCP4, NUFIP1, H2AX, PAICS, SLC25A1, HAMP, TIMELESS, SLC22A7, PCYT2,
SFXN1, SERPINF2, HIRA, NPY1R, PCBD1, SIVA1, SMARCD2, ENTR1, GPLD1, NIF3L1, GINS1, TRIM24, CENPQ, CENPM, NUDT2, TMEM14B, CSE1L, PPIH, NUP205, ST3GAL6, PSMG2, GALP, GJB1, CDK4, POLE3,
SOAT2, POLE, AHSG, FANCG, RPL22, PRMT1, SHMT2, TOR3A, MAK16, PNPLA3, KIF14, IFITM1, TIPIN, NKRF, RBL1, GCSH, E2F8, ZNF587B, UBE2S, BHMT, SUV39H1, OTC, PAXIP1, TAF9B, TIMM8A,
BCCIP, CYP4A11, GAR1, RFXAP, CEBPG, CNNM3, GYG2, TAF4B, CENPF, NUBPL, LTF, CHL1, RBM14-RBM4, SERPINA7, TEDC2, AMBP, CASP8AP2, GCHFR, SLC25A2, PRMT3, PTTG1, PIPOX, NUP210, E2F5, FANCI,
LRPPRC, CFHR3, CYP2C19, EPRS1, SCARA3, TUBGCP3, ITIH2, TCERG1, CFAP20, TEAD4, PIK3R4, DAO, KHK, MTHFD1, TUBD1, SDF2L1, AKR7A2, CBX3, DEK, PSIP1, PAIP1, REPIN1, EBAG9, CKAP2, UBAC1,
U2SURP, NPR2, CLMN, ANKRD44, CERS1, SEPHS1, ALG5, SLC30A10, F7, LSM3, AGMAT, ATP5PF, ACSM5, GCDH, KIF18A, SIRT5, LIPC, CFI, REXO5, OBI1, MATR3, HELLS, EIF4B, IREB2, AGXT,
PMP2, RPS9, ANAPC1, NUCKS1, SLC11A2, IARS2, ACADSB, SLC39A7, RCC1, SUZ12, RPL29, RAB33B, RPL10A, LIME1, TXNDC5, LSM4, GLDC, EIF3E, ASGR2, ZMYM1, FGA, NUDT21, MNS1, MYLK, EIF3L,
LYRM4, GLUL, ITIH3, PDSS1, ERBB3, NSD2, GLO1, ORC5, MUC16, NMD3, GALE, MUC5B, PTGES3, LIPT1, FABP1, SERPINA3, DONSON, SEMA4C, SEH1L, PPP1R8, COPS7A, SRP72, FTL, PPA1, RPL4,
PPM1H, CD320, PCLAF, DUS4L, ZWILCH, RPAIN, POLR3G, RPL18A, HGH1, CENPI, TMEM209, C2CD5, PPT1, H2AC25, IDH2, LLGL2, SMC4, NUP54, AURKA, ISOC2, UBA5, PIM2, LSM5, ZNF146, LY9,
HAUS4, NSA2, PHGDH, EIF3J, NPM1, PARPBP, TKFC, NOL11, CEBPD, TMEM258, IFITM3, B4GAT1, KDELR2, THNSL1, MRPS18B, CTCF, EEF1B2, LETMD1, COBL, LOC124907090, RPL18, SARS2, KIF23, PLA2G12A, UQCRC2,
SORL1, TOMM6, ZDHHC4, RNF138, SERPINC1, CFHR5, HAO2, NKX3-2, ERI2, NUDT3, OPA3, CLASRP, MRPL12, BRIX1, CYP51A1, MRPL16, MAT1A, KNTC1, TMEM177, RBM3, SETD6, POLR1E, COL1A2, FABP7, ANP32E,
POLR2D, HDAC3, ZBTB39, MCRS1, CCT8, CDK2, BLMH, NCOA3, KCNK10, DNAJC24, PTMA, PLG, C4BPA, DTYMK, CHAF1A, PFKFB1, AP1AR, RNF130, DNAAF2, ACTR3B, CHAD, ST8SIA1, SNTG1, HEATR1, TFB2M,
HPRT1, XPO1, CYP7A1, RMND1, PSMA3, POU4F2, HBQ1, SSRP1, GDF9, KNG1, DCLRE1A, UPB1, SF3A3, ARB2A, EPHX2, RPA3, EPB41L2, FANCE, SERPINA6, TSR2, HMGN1, NDC1, SNRNP40, DMD, SSX2IP,
MTRR, ALAD, QSER1, SERP1, SLCO4C1, AARS1, CLU, COX7A2L, FXN, CLIC4, RAB4A, SH3D19, AAAS, NIPBL, LRRC31, PRDX4, NLE1, SELL, GTF3A, ANAPC10, RANBP1, RGS7, FZD7, ZNF552, SYNE2,
NCKIPSD, SUPT16H, PHOSPHO2-KLHL23, PHF10, ZMYM3, LOC102724560, SHCBP1, SMIM8, RPL14, METTL2A, DHCR7, BTN3A2, NR2F6, MTIF2, POT1, CDO1, NUP160, EEF2, PRKRA, PDIA3, RTRAF, PRR5, ST6GAL1, APLNR, PRR3,
GLRX5, COQ3, IFNAR2, DGCR6L, PRIM1, RPL11, LARS1, SCCPDH, XRCC5, DSN1, ACTL6A, IFITM2, CDKN3, SAA4, GNPDA1, ELP4, PSPH, NTAQ1, MAP3K4, MRPL48, PDE3B, NPY5R, MCMBP, NREP, MPHOSPH9,
URB2, RAB26, HMBS, TRIM28, SRSF3, TSFM, ASS1, THAP7, ZFP91, LRIG3, OPCML, XYLT1, RPL12, SLC44A1, PSAT1, ORM1, CNPY3, PITPNC1, CDC25A, DTWD1, SNRPD2, GEMIN2, KNOP1, RMDN3, RPL34,
NUP62, ITGAE, EIF2AK1, IGFBP2, ALG11, UBA52, NRF1, HOXB9, NCAM2, LECT2, NDUFAF7, CEP55, NR1I3, RPS6, FUS, POLR1A, POLK, CRLF3, SNRPF, DNAJC7, CCNB1IP1, SFMBT1, SERPINF1, MAGOHB, SIDT1,
SQLE, USP39, SKI, TMOD2, GBA3, PGAP2, MAZ, ZBTB3, CEP192, WDR70, MCM9, AK4, APEX1, NEK4, SMAD5, CS, AGGF1, NUP88, SERPINA10, ANGPTL8, ARL5A, PAQR4, ALDH1B1, FN3KRP, CBX5,
SHTN1, PCK2, GABRA3, GPT, RRM2, TRH, TLR5, HAUS7, ZNF318, ABCB7, NDUFS6, APOC3, CER1, IGFLR1, MTNAP1, CALB1, KIF20B, PDK3, SHMT1, PLEKHS1, POLD2, NUP43, IBSP, TOMM70, CD7,
DROSHA, LIN7C, TFB1M, ITGB8, NIPSNAP1, MRPS30, A1CF, GANAB, RPL3, CAMKMT, NUP133, MKS1, SLC25A40, RPL8, CYP2B6, ZNF696, AFM, TECR, DCAF11, TARBP1, SHOX, NME4, GINS3, H1-10, NANS,
THAP12, TADA2A, WBP11, XYLB, XPOT, NUP93, PDCD2, TGDS, MANEA, MRPL44, SGPP2, UBE4B, PYROXD1, CUTC, CELSR2, MECR, ZNF239, OGFOD3, CCR2, HSPB2, SULT2A1, GFOD1, COL9A1, FETUB, EIF3K,
MAGEA1, ATP5MC3, DPYS, KANK1, TRA2B, EXOSC2, DCXR, DIXDC1, DCAF16, GOLPH3, MAGEB2, BCS1L, CLEC4E, POLR2G, IMPDH2, MMP15, PRKCB, HAO1, CCDC88C, MAP4K4, NTSR1, HNRNPA2B1, NHP2, SLC6A1, HNRNPD,
ATAD5, RIT2, CLASP2, CENPN, NCBP1, BNIP3, ICE2, TAPBPL, DPM1, ATP5MC1, BCLAF1, ASRGL1, GTPBP3, SEMA4D, SRSF7, STIL, GRB14, RTL10, TXLNG, LAG3, RHOT1, ERMAP, CAMK4, SIPA1L1, EVL,
NHEJ1, IMPA2, CFHR2, FASTKD3, GPR37, SRSF1, KRT33A, PARP2, MVD, GORASP2, CA5A, RNFT2, ATF4, TBC1D31, ALDOC, NFYB, COL11A1, GLCE, DPH5, PROS1, BAG4, PAFAH1B3, AGPAT5, CUTA, ZBTB24,
CYP3A43, SLC25A38, PNOC, POP7, CNIH1, SULF1, RPL37, FGL1, SORD, MYB, TMEM243, MTREX, SCN1A, GTF2H4, UGGT1, MRPL3, CYP27A1, RHOBTB3, TENM1, NAA15
